LJP005 A375 24H-NVP-BEZ235-0.12
Homo sapiens, Enrichr library LINCS L1000 Chem Pert

Set type: genes differentially expressed after treatment with a drug or compound
Resource: https://clue.io/

Up-regulated or higher (116):
- BEX4 (brain expressed X-linked 4)
- PGGHG (protein-glucosylgalactosylhydroxylysine glucosidase)
- WASL (WASP like actin nucleation promoting factor)
- GAS6 (growth arrest specific 6)
- RPS6KA2 (ribosomal protein S6 kinase A2)
- SAT1 (spermidine/spermine N1-acetyltransferase 1)
- N4BP2L2 (NEDD4 binding protein 2 like 2)
- RPL28 (ribosomal protein L28)
- LPAR6 (lysophosphatidic acid receptor 6)
- MAFF (MAF bZIP transcription factor F)
- NOP53 (NOP53 ribosome biogenesis factor)
- RSL1D1 (ribosomal L1 domain containing 1)
- MXI1 (MAX interactor 1, dimerization protein)
- RPL31 (ribosomal protein L31)
- NUPR1 (nuclear protein 1, transcriptional regulator)
- REPIN1 (replication initiator 1)
- ANKRD10 (ankyrin repeat domain 10)
- GATAD1 (GATA zinc finger domain containing 1)
- VPS51 (VPS51 subunit of GARP complex)
- SQSTM1 (sequestosome 1)
- CAPN3 (calpain 3)
- ITPR3 (inositol 1,4,5-trisphosphate receptor type 3)
- NPC1 (NPC intracellular cholesterol transporter 1)
- ASS1 (argininosuccinate synthase 1)
- CP (ceruloplasmin)
- CDK7 (cyclin dependent kinase 7)
- ALDH6A1 (aldehyde dehydrogenase 6 family member A1)
- GAB2 (GRB2 associated binding protein 2)
- IPO7 (importin 7)
- OXA1L (OXA1L mitochondrial inner membrane insertase)
- RIOK3 (RIO kinase 3)
- CPQ (carboxypeptidase Q)
- MLPH (melanophilin)
- CHI3L1 (chitinase 3 like 1)
- ZNF277 (zinc finger protein 277)
- TFPI2 (tissue factor pathway inhibitor 2)
- CCN3 (cellular communication network factor 3)
- STX1A (syntaxin 1A)
- TFAP2A (transcription factor AP-2 alpha)
- AZGP1 (alpha-2-glycoprotein 1, zinc-binding)
- IGBP1 (immunoglobulin binding protein 1)
- TRAF5 (TNF receptor associated factor 5)
- COL8A2 (collagen type VIII alpha 2 chain)
- AGAP1 (ArfGAP with GTPase domain, ankyrin repeat and PH domain 1)
- TNFAIP2 (TNF alpha induced protein 2)
- LOC339290
- GDF15 (growth differentiation factor 15)
- DDIT3 (DNA damage inducible transcript 3)
- PRAME (PRAME nuclear receptor transcriptional regulator)
- AHNAK2 (AHNAK nucleoprotein 2)
- PTPRM (protein tyrosine phosphatase receptor type M)
- TGFBR3 (transforming growth factor beta receptor 3)
- RARRES1 (retinoic acid receptor responder 1)
- RPL22 (ribosomal protein L22)
- TPP1 (tripeptidyl peptidase 1)
- PKD1P1 (polycystin 1, transient receptor potential channel interacting pseudogene 1)
- GABRP (gamma-aminobutyric acid type A receptor subunit pi)
- SNCA (synuclein alpha)
- OPTN (optineurin)
- CSNK2A2 (casein kinase 2 alpha 2)
- MYBPC1 (myosin binding protein C1)
- GSDMB (gasdermin B)
- KLF5 (KLF transcription factor 5)
- TOMM20 (translocase of outer mitochondrial membrane 20)
- NEAT1 (nuclear paraspeckle assembly transcript 1)
- MAGEA3 (MAGE family member A3)
- SNHG32 (small nucleolar RNA host gene 32)
- MUC5B (mucin 5B, oligomeric mucus/gel-forming)
- NRN1 (neuritin 1)
- OGT (O-linked N-acetylglucosamine (GlcNAc) transferase)
- IMPDH2 (inosine monophosphate dehydrogenase 2)
- NPM1 (nucleophosmin 1)
- NPIPB3 (nuclear pore complex interacting protein family member B3)
- ZNF589 (zinc finger protein 589)
- RFNG (RFNG O-fucosylpeptide 3-beta-N-acetylglucosaminyltransferase)
- CTSK (cathepsin K)
- LETMD1 (LETM1 domain containing 1)
- NPIPA1 (nuclear pore complex interacting protein family member A1)
- CDK5RAP3 (CDK5 regulatory subunit associated protein 3)
- RGS10 (regulator of G protein signaling 10)
- MFAP5 (microfibril associated protein 5)
- LGR5 (leucine rich repeat containing G protein-coupled receptor 5)
- LOC399491
- RND3 (Rho family GTPase 3)
- GPNMB (glycoprotein nmb)
- NCK1 (NCK adaptor protein 1)
- EIF4B (eukaryotic translation initiation factor 4B)
- TSPAN4 (tetraspanin 4)
- SAMD4A (sterile alpha motif domain containing 4A)
- CEBPB (CCAAT enhancer binding protein beta)
- TMEM63A (transmembrane protein 63A)
- CCNB1IP1 (cyclin B1 interacting protein 1)
- IRS2 (insulin receptor substrate 2)
- DNAJB2 (DnaJ heat shock protein family (Hsp40) member B2)
- SLC67A1 (solute carrier family 67 member 1)
- CD55 (CD55 molecule (Cromer blood group))
- GSE1 (Gse1 coiled-coil protein)
- LOC100272216
- EIF3M (eukaryotic translation initiation factor 3 subunit M)
- PDE4DIP (phosphodiesterase 4D interacting protein)
- WNK1 (WNK lysine deficient protein kinase 1)
- CXCL3 (C-X-C motif chemokine ligand 3)
- KLK10 (kallikrein related peptidase 10)
- MYC (MYC proto-oncogene, bHLH transcription factor)
- C2CD2 (C2 calcium dependent domain containing 2)
- SOD2 (superoxide dismutase 2)
- PTPRO (protein tyrosine phosphatase receptor type O)
- HDAC9 (histone deacetylase 9)
- NAV2 (neuron navigator 2)
- RSRP1 (arginine and serine rich protein 1)
- ATF4 (activating transcription factor 4)
- NPDC1 (neural proliferation, differentiation and control 1)
- POLR1D (RNA polymerase I and III subunit D)
- MTA1 (metastasis associated 1)
- ID2 (inhibitor of DNA binding 2)
- ANXA4 (annexin A4)

Down-regulated or lower (84):
- KRT5 (keratin 5)
- MYBL2 (MYB proto-oncogene like 2)
- LMNB1 (lamin B1)
- TBC1D9 (TBC1 domain family member 9)
- CDK1 (cyclin dependent kinase 1)
- CCNF (cyclin F)
- ATP1B3 (ATPase Na+/K+ transporting subunit beta 3)
- CSRP2 (cysteine and glycine rich protein 2)
- MCM10 (minichromosome maintenance 10 replication initiation factor)
- CTSZ (cathepsin Z)
- KIF20A (kinesin family member 20A)
- CKAP4 (cytoskeleton associated protein 4)
- NPY (neuropeptide Y)
- HAT1 (histone acetyltransferase 1)
- PGAM1 (phosphoglycerate mutase 1)
- TGFA (transforming growth factor alpha)
- MLLT11 (MLLT11 transcription factor 7 cofactor)
- HMGB3 (high mobility group box 3)
- S100A7 (S100 calcium binding protein A7)
- FABP5 (fatty acid binding protein 5)
- CLU (clusterin)
- KRT6A (keratin 6A)
- ASPM (assembly factor for spindle microtubules)
- CCNA2 (cyclin A2)
- GTSE1 (G2 and S-phase expressed 1)
- LAPTM5 (lysosomal protein transmembrane 5)
- MYCBP (MYC binding protein)
- KCTD12 (potassium channel tetramerization domain containing 12)
- TACSTD2 (tumor associated calcium signal transducer 2)
- S100A4 (S100 calcium binding protein A4)
- BCHE (butyrylcholinesterase)
- SSR1 (signal sequence receptor subunit 1)
- SFPQ (splicing factor proline and glutamine rich)
- RGS2 (regulator of G protein signaling 2)
- KIF14 (kinesin family member 14)
- DLGAP5 (DLG associated protein 5)
- VCP (valosin containing protein)
- ACAT2 (acetyl-CoA acetyltransferase 2)
- GLIPR1 (GLI pathogenesis related 1)
- RBX1 (ring-box 1)
- AQP3 (aquaporin 3 (Gill blood group))
- SNAP25 (synaptosome associated protein 25)
- OSBPL8 (oxysterol binding protein like 8)
- NRGN (neurogranin)
- LMO2 (LIM domain only 2)
- SPARCL1 (SPARC like 1)
- STMN1 (stathmin 1)
- GINS1 (GINS complex subunit 1)
- CDC42 (cell division cycle 42)
- DEFB1 (defensin beta 1)
- DDIT4 (DNA damage inducible transcript 4)
- CDC25A (cell division cycle 25A)
- SNRPG (small nuclear ribonucleoprotein polypeptide G)
- RRM2 (ribonucleotide reductase regulatory subunit M2)
- TIAM1 (TIAM Rac1 associated GEF 1)
- CCND3 (cyclin D3)
- RAD51C (RAD51 paralog C)
- AURKA (aurora kinase A)
- KPNA2 (karyopherin subunit alpha 2)
- JPT1 (Jupiter microtubule associated homolog 1)
- MGP (matrix Gla protein)
- APMAP (adipocyte plasma membrane associated protein)
- PGD (phosphogluconate dehydrogenase)
- CSTA (cystatin A)
- CDC6 (cell division cycle 6)
- DNAJA1 (DnaJ heat shock protein family (Hsp40) member A1)
- DTL (denticleless E3 ubiquitin protein ligase adapter)
- PLOD2 (procollagen-lysine,2-oxoglutarate 5-dioxygenase 2)
- THBS1 (thrombospondin 1)
- ARHGDIB (Rho GDP dissociation inhibitor beta)
- POLE2 (DNA polymerase epsilon 2, accessory subunit)
- PDZK1 (PDZ domain containing 1)
- ASF1A (anti-silencing function 1A histone chaperone)
- ARHGEF6 (Rac/Cdc42 guanine nucleotide exchange factor 6)
- ID3 (inhibitor of DNA binding 3)
- SFN (stratifin)
- ALDOC (aldolase, fructose-bisphosphate C)
- FGFR3 (fibroblast growth factor receptor 3)
- TF (transferrin)
- ANP32E (acidic nuclear phosphoprotein 32 family member E)
- GSTM3 (glutathione S-transferase mu 3)
- MEGF9 (multiple EGF like domains 9)
- H4C3 (H4 clustered histone 3)
- SRGN (serglycin)
